Experiment: TWIST1 OE MOUSE GSE50002 CREEDSID GENE 1077 UP
Species: Mus musculus (genes given as human orthologs)
Database: ChEA3 benchmark signatures
Content: genes that go up after a single transcription factor is knocked out, knocked down or overexpressed (GEO study)

Genes (282):
ACVR2A, ADAMTS9, ADAMTSL5, ADAR, ADHFE1, ADRA1B, AKAP12, ALDH2, ALOXE3, AMOTL2, ANKRD1, ANKRD12, AP4E1, APOBEC1, APOF, AQP11, ARHGDIG, ARHGEF12, ASB5, ATP10A, ATP6AP2, ATP6V1B2, AXL, B4GALT5, BBS4,
BST2, BTBD2, BTG2, C1GALT1C1, CAAP1, CASP12, CASTOR2, CAVIN2, CCL5, CCN1, CCN2, CCNB3, CD52, CEMIP2, CENPW, CFAP69, CHORDC1, CHPT1, CHST15, CLDN9, CLEC2D, CMTM3, CPAP, CREG1, CRIPTO,
CRY1, CRYGB, CSRNP1, CSTF3, CTH, CTSO, CTTNBP2NL, DCLRE1C, DDX24, DDX60, DENND5A, DGKA, DLX2, DTX3L, DUSP1, DUSP10, DUSP6, EDEM2, EID1, EID3, EIF2AK2, ERAP1, F2RL1, FAM110C, FAM13B,
FAM171B, FCF1, FGB, FLVCR2, FMO3, FOLH1, FRMD5, FXR2, GADD45A, GALM, GARNL3, GATA6, GBP2, GBP3, GBP6, GBP7, GCH1, GDPD1, GHR, GPNMB, GPR75, GRN, GTF3C6, GZF1, H2BC4,
HBEGF, HELZ2, HERC6, HEXA, HEXIM1, HINT3, HMGN5, HOXB8, HSF2, ID1, ID3, IFI27, IFI35, IFI44, IFIT1, IFIT2, IFIT3, IFITM3, IFT74, IRF7, IRF9, IRGM, ISG15, ITM2B, KCNIP3,
KHK, KIF1B, LARGE2, LATS2, LBP, LCN2, LGALS3BP, LGALS8, LGALS9, LGR4, LMAN2L, LY75, MAFF, MAGI2, MAN2A2, MAP2, MBLAC2, MCAM, MFSD11, MGA, MIR186, MIR19A, MITD1, MLLT11, MME,
MMP19, MNDA, MOV10, MX1, MX2, MYBL1, MYC, NABP1, NDUFB2, NDUFS4, NECTIN2, NEDD9, NFAT5, NMI, NRSN1, NUAK1, OAS2, OAS3, OASL, ODF2L, OGFR, OPN3, OS9, OTUD1, P4HA2,
PARP14, PARP8, PDCD4, PFKFB3, PITPNC1, PLEC, PLK3, PLPP3, PLSCR2, PML, PNPT1, POLR3F, PRKAR2B, PSMB8, PTGES, PWWP3B, QTMAN, RAB17, RAB3IL1, RASD1, RASSF4, RBPMS2, RFESD, RIGI, RND3,
RNF19B, RNF213, RNF24, RORC, RPS21, RSAD2, RTP4, S100A3, SAMD9L, SCARB2, SCARNA13, SCARNA17, SEC11C, SELENBP1, SELENON, SERINC4, SERPINB9, SERPINF1, SGMS2, SLC30A4, SLC35E3, SLC41A2, SNORA19, SNORD38A, SNORD47,
SNORD52, SNORD53, SNORD87, SOAT1, SOS2, SOX12, SP100, SP140, SPINK8, SPO11, SPTY2D1, SQOR, STAT1, STAT2, STK40, SULT1E1, SYDE2, SYNE2, TAGLN, TAP1, TAPBP, TAX1BP3, TCTA, TDRD7, TENT5A,
TENT5D, TLR3, TMEM132C, TMEM81, TMX4, TNFSF10, TOMM5, TOR1AIP2, TOR3A, TRAFD1, TRIB1, TRIM14, TRIM21, TRIM25, TSPAN1, TTC7B, TUBB2B, TUT4, TXNDC16, UBE2L6, UBE2W, UGCG, USP11, USP18, VAT1,
VWA5A, XAF1, ZBTB1, ZBTB26, ZC3H12C, ZNFX1, ZNHIT6
